Organism: Homo sapiens
Source: Enrichr library RNAseq Automatic GEO Signatures Human
Set type: genes differentially expressed between conditions of a GEO RNA-seq study

Up-regulated or higher (250):
AAK1, AC090094.1, ADAMTSL3, ADAT1, AFAP1, AFDN, AFF4, AGAP1, AGO2, AHNAK, AKAP13, AL109923.1, AMOTL2, ANKRD18EP, AP1G1, APPL1, ARAP2, ARFGEF1, ARHGAP42, ARHGAP5, ARHGEF12, ARID4A, ARID4B, ARPC4-TTLL3, ASTN2,
ASXL2, ATXN7, AUTS2, B3GALNT2, BAZ2B, BDP1, BMAL2, BMPR2, BOD1L1, BRD10, BTBD8, CBL, CCDC186, CDC42BPA, CDH8, CDYL2, CELF1, CEP104, CEP295NL, CEP350, CFAP92, CH17-258A22.4, CHD2, CHM, CLASP1,
CMYA5, CNOT6, CNTF, CREBBP, CRYBG1, CSPG4P12, DDI2, DIP2A, DMXL2, DNHD1, DNMT1, DOCK1, DOCK5, DYNC1H1, DYNC1LI2, DYRK1A, ECT2, EDEM3, ELK3, ENTPD7, ERCC4, ERN1, EVI5, EXOC5, FAM91A1,
FARP1, FGD6, FHIP1A, FKBP14, FLNA, FLNB, FOXN2, GABRP, GAPVD1, GARNL3, GFOD1, GON4L, GPATCH2L, GREB1L, GRM6, HEATR5A, HECTD1, HELLS, HIPK1, HIVEP1, HMCN1, HR, INO80D, INTS3, ITPR3,
JAK2, KANSL1, KAT6A, KCNJ15, KDM6B, KDM7A, KIAA1217, KIAA1328, KIF1B, KIF5B, KLC1, KLF7, KMT2A, KMT2C, KNTC1, KRT18P34, LAMC1, LENG8, LRRC37BP1, LRRK1, MARF1, MAST4, MED13, MIB1, MICAL2,
MTND1P10, MUC2, MYH15, MYO5C, MYO6, MZF1, N4BP2, NAV1, NAV2, NCOA1, NCOA3, NCOA6, NCOR2, NFATC2, NIN, NIPBL, NR4A2, NSD3, NUP153, OCRL, OR2C3, PAQR5, PATL1, PBRM1, PCDHA9,
PEDS1-UBE2V1, PGM2L1, PHF8, PHLPP2, PIGCP1, PKD1P1, PLCXD1, PLCXD2, PLEKHH1, POGZ, PPFIA1, PRDM10, PROSER3, PRRC2C, PTPN21, RAB11FIP1P1, RALGAPB, RAPGEF6, RB1, RBBP5, RBFOX2, RBM14-RBM4, RBM27, RBM33, RC3H2,
RDH13, REL, RIC1, RNF169, RNF24, RP11-1023L17.1, RP11-274B21.1, RP11-314N13.10, RP11-495P10.10, RP11-597D13.7, RP11-598P20.3, RP11-632K20.7, RP3-449O17.1, RPGR, RPH3A, RSKR, S1PR3, SCAF4, SCGB3A2, SELENOI, SENP7, SFT2D2, SLC12A6, SLC35E2A, SLC4A7,
SLC5A3, SLC7A11, SMC1A, SMC5, SNTB2, SOS1, SOS2, SPDYE1, SPDYE2, SPINK9, SPTB, SRRM2, SS18L1, SVIL, SVIL2P, TAOK1, TCF20, TEAD1, TEP1, TEX56P, THOC2, TMEM131, TMEM63A, TMOD3, TRAF3,
TRIO, TSC1, TTBK2, TTC39B, TVP23C-CDRT4, UBAP1L, UBE2Q2P1, UBE2Q2P2, UBN2, UBR4, UBR5, UBXN7, UNC13A, USP37, UVSSA, VPS13B, VPS13D, VWA5B1, WASHC2EP, WDFY3, ZC3H11A, ZFX, ZMYM1, ZNF611, ZNF841

Down-regulated or lower (250):
MTARC2, RP11-298I3.5, NDUFB3, GLRX5, FMC1, TAF9, ADPRS, ZNF32, C1orf50, PRADC1, SURF1, COA4, TMEM139, PARK7, C4orf33, PIGBOS1, AGR2, CYP2C18, SS18L2, C1GALT1C1, DDIT3, HAX1, CLPP, SSR4, KRTCAP3,
LRRC47, SEMG1, KLHDC9, RIDA, COQ5, PPIA, AGR3, SARNP, NDUFA13, ACOT13, NDUFB10, C1orf56, COPS3, LSM10, DRG1, UXT, HIBADH, ANO4, BSCL2, NDUFA8, DHRS13, COPS9, TMEM208, MRPL24, IGBP1,
MRPL23, ROMO1, ORC5, SF3B5, COMMD1, CFAP68, EEF1B2, FTH1P16, FAF1, HDAC11, DPCD, PUS3, MRPL55, XRCC4, MPV17L2, IMP3, LGMN, NDUFB5, CALML4, CYP39A1, METTL23, STX8, JMJD4, CTSL, ZNHIT3,
GSTZ1, MICOS13, SMIM22, MRPL18, AF111168.1, GADD45GIP1, GDPD3, NAT8, OTC, CCL25, NUDT8, AIMP2, MRPL1, PSMB10, CFAP36, SMIM26, ERGIC3, NOP16, BRF2, METTL18, RWDD2B, EEF1AKMT2, MRPL33, NTMT1, TACO1,
CCT3, PCBD1, MRPL21, TMEM98, LSM6, PARL, COMMD7, PACC1, DTNBP1, POLR2I, RPL9P8, BNIP1, PIGK, CCS, GGH, WASHC3, FAU, APTX, SAMM50, LAMTOR2, PEX7, MRPS28, BLVRB, MIA, COQ2,
HMGB1P5, CYB561D2, TRAPPC2L, IFI35, ERICH4, TMED3, UBXN10, COA3, ALG14, RNASEH2A, ALKBH3, HOXA10, NANS, BOLA3, DPM3, APOM, CXCR5, TMEM258, PRR15L, PPCS, GON7, MRPS14, TIMM23, RPS28P7, COX6C,
NDUFB7, NDUFS3, AARSD1, BLOC1S2, NDUFA2, EIF2B3, APOO, TBCB, TINAG, RP9, MTX2, TXNDC17, LOC102724560, NDUFA7, GAPDH, BCAP31, STYXL1, AGTRAP, COX7A2, POLE4, ANXA13, GGACT, POLR2J, CPQ, TMEM126A,
TIMM8B, AGT, IFT52, RANBP1, DNAJC1, RPL26L1, VDAC3, NFU1, COX8A, UNC93A, DOLK, RP11-159D12.5, SRPK3, TMEM141, NUCB2, ATRAID, PSMB4, MRPS24, ATP5MF, CHAC2, CTD-2369P2.12, HIGD2A, PSMB5, XBP1, DHRS7,
NDUFB1, EMC3, MTFP1, ELP6, PET100, PDCL3, ZCRB1, NDUFAB1, PDZK1IP1, AC110615.1, AKR7A3, COPRS, SARS1, NUDT7, MSRB1, ISCA2, NPM3, CDRT4, MRPL13, RAB25, EIF4A3, PLTP, HMGCL, RBIS, ZDHHC4,
DEFB1, UQCR11, RPN1, MAGED2, HPSE, UQCR10, GEMIN2, DGCR6L, FIS1, PES1, TMEM9, PHPT1, SLC66A3, RPL10, KARS1, AKR1C4, RNF113A, ST20-MTHFS, XTBD1, HDAC3, NDUFC1, SPINK4, CBY1, RNF7, MRPL40

Gene list: Intestinal Organoids Following Norovirus GSE117911 2
Study: GSE117911
